Organism: Mus musculus
Source: Enrichr library HDSigDB Mouse 2021
Set type: gene signatures collected for Huntington's disease research
Resource: https://www.hdinhd.org/

Genes (18):
Ap5b1, Cfap36, Chchd2, Csnk1a1, Ctsf, Il17rd, Insyn2a, Jrk, Lgr6, Ly6e, Ly6h, Nop2, Nwd2, Rec8, Rptn, Them6, Tspyl5, Vps13d

Set: Down-regulated Genes In Corrected NPCs Vs HD NPCs GSE93767
Study: GSE93767
